# sulfamethizole-5798

Organism: Homo sapiens
Source: Harmonizome dataset CMAP Signatures of Differentially Expressed Genes for Small Molecules
Set type: small molecule perturbation
Association: gene-small molecule associations by differential expression of gene following small molecule perturbation
Measurement: gene expression by microarray

Increased expression (97):
- AAK1 (AP2 associated kinase 1)
- ACAN (aggrecan)
- ADAM12 (ADAM metallopeptidase domain 12)
- ADAMDEC1 (ADAM like decysin 1)
- AFF1 (ALF transcription elongation factor 1)
- ARNT (aryl hydrocarbon receptor nuclear translocator)
- ARTN (artemin)
- ATXN8OS (ATXN8 opposite strand lncRNA)
- AURKC (aurora kinase C)
- BCL2 (BCL2 apoptosis regulator)
- BTG2 (BTG anti-proliferation factor 2)
- C9orf40 (chromosome 9 open reading frame 40)
- CA9 (carbonic anhydrase 9)
- CAMK2B (calcium/calmodulin dependent protein kinase II beta)
- CAMSAP1 (calmodulin regulated spectrin associated protein 1)
- CD79B (CD79b molecule)
- CD80 (CD80 molecule)
- CDKN1C (cyclin dependent kinase inhibitor 1C)
- CEL (carboxyl ester lipase)
- CEP152 (centrosomal protein 152)
- CHI3L2 (chitinase 3 like 2)
- CHRDL1 (chordin like 1)
- CLIC3 (CLIC family member 3)
- CNR1 (cannabinoid receptor 1)
- COL4A3 (collagen type IV alpha 3 chain)
- CORO2B (coronin 2B)
- COX6A2 (cytochrome c oxidase subunit 6A2)
- CPNE7 (copine 7)
- CSF2RA (colony stimulating factor 2 receptor subunit alpha)
- CTRC (chymotrypsin C)
- CYP2A7 (cytochrome P450 family 2 subfamily A member 7)
- CYP4A11 (cytochrome P450 family 4 subfamily A member 11)
- DESI2 (desumoylating isopeptidase 2)
- DHX34 (DExH-box helicase 34)
- DLK2 (delta like non-canonical Notch ligand 2)
- DNAJB12 (DnaJ heat shock protein family (Hsp40) member B12)
- DOC2B (double C2 domain beta)
- EPX (eosinophil peroxidase)
- ESRRA (estrogen related receptor alpha)
- FAM182B (family with sequence similarity 182 member B)
- FCAR (Fc alpha receptor)
- FGL2 (fibrinogen like 2)
- FMO5 (flavin containing dimethylaniline monoxygenase 5)
- GAS7 (growth arrest specific 7)
- GATA3 (GATA binding protein 3)
- GGA2 (golgi associated, gamma adaptin ear containing, ARF binding protein 2)
- GK3 (glycerol kinase 3)
- GRIK5 (glutamate ionotropic receptor kainate type subunit 5)
- GRK3 (G protein-coupled receptor kinase 3)
- GSK3A (glycogen synthase kinase 3 alpha)
- HTR1B (5-hydroxytryptamine receptor 1B)
- IL12A (interleukin 12A)
- INHBC (inhibin subunit beta C)
- ITGA2B (integrin subunit alpha 2b)
- KCNAB1 (potassium voltage-gated channel subfamily A regulatory beta subunit 1)
- KCNK13 (potassium two pore domain channel subfamily K member 13)
- KCTD14 (potassium channel tetramerization domain containing 14)
- KIF1A (kinesin family member 1A)
- KRT34 (keratin 34)
- LILRA1 (leukocyte immunoglobulin like receptor A1)
- LPL (lipoprotein lipase)
- MORN1 (MORN repeat containing 1)
- MUC8 (mucin 8)
- MYH11 (myosin heavy chain 11)
- NEB (nebulin)
- NF1 (neurofibromin 1)
- NME5 (NME/NM23 family member 5)
- NOX1 (NADPH oxidase 1)
- OCM2 (oncomodulin 2)
- PDE4C (phosphodiesterase 4C)
- PDLIM3 (PDZ and LIM domain 3)
- PECAM1 (platelet and endothelial cell adhesion molecule 1)
- PLIN2 (perilipin 2)
- PPIL2 (peptidylprolyl isomerase like 2)
- PRDM14 (PR/SET domain 14)
- PRKCA (protein kinase C alpha)
- PTPN22 (protein tyrosine phosphatase non-receptor type 22)
- RAB6B (RAB6B, member RAS oncogene family)
- RABEP2 (rabaptin, RAB GTPase binding effector protein 2)
- RBFOX1 (RNA binding fox-1 homolog 1)
- REEP2 (receptor accessory protein 2)
- RGS12 (regulator of G protein signaling 12)
- SLC12A4 (solute carrier family 12 member 4)
- SLC3A1 (solute carrier family 3 member 1)
- SOCS3 (suppressor of cytokine signaling 3)
- SOX30 (SRY-box transcription factor 30)
- TAPBP (TAP binding protein)
- THSD4 (thrombospondin type 1 domain containing 4)
- TNFSF11 (TNF superfamily member 11)
- TXNRD3 (thioredoxin reductase 3)
- WHRN (whirlin)
- WNT2B (Wnt family member 2B)
- WSB1 (WD repeat and SOCS box containing 1)
- XPNPEP1 (X-prolyl aminopeptidase 1)
- ZHX3 (zinc fingers and homeoboxes 3)
- ZNF391 (zinc finger protein 391)
- ZNF783 (zinc finger protein 783)

Decreased expression (99):
- HOXC13 (homeobox C13)
- EGR2 (early growth response 2)
- LMCD1 (LIM and cysteine rich domains 1)
- TAB1 (TGF-beta activated kinase 1 (MAP3K7) binding protein 1)
- LSM14B (LSM family member 14B)
- BAHD1 (bromo adjacent homology domain containing 1)
- POMT2 (protein O-mannosyltransferase 2)
- ERMAP (erythroblast membrane associated protein (Scianna blood group))
- MYO1F (myosin IF)
- ZBTB6 (zinc finger and BTB domain containing 6)
- CCNO (cyclin O)
- ZNF358 (zinc finger protein 358)
- BFSP1 (beaded filament structural protein 1)
- RIN1 (Ras and Rab interactor 1)
- MACF1 (microtubule actin crosslinking factor 1)
- LOC729164
- C1QTNF1 (C1q and TNF related 1)
- DNAJC28 (DnaJ heat shock protein family (Hsp40) member C28)
- C1R (complement C1r)
- WDR33 (WD repeat domain 33)
- ZNF76 (zinc finger protein 76)
- PTPRH (protein tyrosine phosphatase receptor type H)
- ZFP30 (ZFP30 zinc finger protein)
- GPATCH3 (G-patch domain containing 3)
- USP20 (ubiquitin specific peptidase 20)
- HOXA7 (homeobox A7)
- VASH1 (vasohibin 1)
- PDE8B (phosphodiesterase 8B)
- CYP7B1 (cytochrome P450 family 7 subfamily B member 1)
- GRTP1 (growth hormone regulated TBC protein 1)
- HMOX1 (heme oxygenase 1)
- STXBP6 (syntaxin binding protein 6)
- HOXC5 (homeobox C5)
- MYO1D (myosin ID)
- RAB3A (RAB3A, member RAS oncogene family)
- SRD5A3 (steroid 5 alpha-reductase 3)
- TNKS2 (tankyrase 2)
- HOXC11 (homeobox C11)
- MFHAS1 (multifunctional ROCO family signaling regulator 1)
- GUCY1B2 (guanylate cyclase 1 soluble subunit beta 2 (pseudogene))
- ALOX12P2 (arachidonate 12-lipoxygenase pseudogene 2)
- RNF2 (ring finger protein 2)
- POM121 (POM121 transmembrane nucleoporin)
- HOXC10 (homeobox C10)
- GPR19 (G protein-coupled receptor 19)
- ATAD5 (ATPase family AAA domain containing 5)
- CORO1A (coronin 1A)
- ARHGEF17 (Rho guanine nucleotide exchange factor 17)
- CYP2R1 (cytochrome P450 family 2 subfamily R member 1)
- HIVEP3 (HIVEP zinc finger 3)
- ZNF177 (zinc finger protein 177)
- RUSC2 (RUN and SH3 domain containing 2)
- NEK11 (NIMA related kinase 11)
- BET1L (Bet1 golgi vesicular membrane trafficking protein like)
- SCG2 (secretogranin II)
- ALDH2 (aldehyde dehydrogenase 2 family member)
- TGFB3 (transforming growth factor beta 3)
- NECAB3 (N-terminal EF-hand calcium binding protein 3)
- CISH (cytokine inducible SH2 containing protein)
- PCK2 (phosphoenolpyruvate carboxykinase 2, mitochondrial)
- LAX1 (lymphocyte transmembrane adaptor 1)
- ANKRD2 (ankyrin repeat domain 2)
- ATAT1 (alpha tubulin acetyltransferase 1)
- CCNJ (cyclin J)
- HSPA1L (heat shock protein family A (Hsp70) member 1 like)
- HIRA (histone cell cycle regulator)
- KIRREL1 (kirre like nephrin family adhesion molecule 1)
- NUDT6 (nudix hydrolase 6)
- NT5DC3 (5'-nucleotidase domain containing 3)
- H4C5 (H4 clustered histone 5)
- ART1 (ADP-ribosyltransferase 1)
- MMRN2 (multimerin 2)
- HSF2BP (heat shock transcription factor 2 binding protein)
- CCDC186 (coiled-coil domain containing 186)
- BGLAP (bone gamma-carboxyglutamate protein)
- CD82 (CD82 molecule)
- BCL9 (BCL9 transcription coactivator)
- ZNF74 (zinc finger protein 74)
- UAP1L1 (UDP-N-acetylglucosamine pyrophosphorylase 1 like 1)
- PDPR (pyruvate dehydrogenase phosphatase regulatory subunit)
- FAM120C (family with sequence similarity 120 member C)
- CRISPLD2 (cysteine rich secretory protein LCCL domain containing 2)
- FGL1 (fibrinogen like 1)
- TLR2 (toll like receptor 2)
- ME3 (malic enzyme 3)
- CCDC71 (coiled-coil domain containing 71)
- ZNF230 (zinc finger protein 230)
- PHF14 (PHD finger protein 14)
- RGCC (regulator of cell cycle)
- ZNF702P (zinc finger protein 702, pseudogene)
- ZNF41 (zinc finger protein 41)
- FRS2 (fibroblast growth factor receptor substrate 2)
- TRMT2A (tRNA methyltransferase 2A)
- CLCA1 (chloride channel accessory 1)
- CPEB1 (cytoplasmic polyadenylation element binding protein 1)
- MRM1 (mitochondrial rRNA methyltransferase 1)
- CREB5 (cAMP responsive element binding protein 5)
- MVD (mevalonate diphosphate decarboxylase)
- TMC7 (transmembrane channel like 7)
